CCDC66
Homo sapiens, CM4AI KOLF21J CRISPRi Gene Perturbation Atlas, Harmonizome

Up-regulated genes (238):
TBC1D26, CIST1, C5orf52, BTN1A1, HPX, C1QTNF12, SCN7A, IL40, ERICH3, MYLK4, TBC1D10C, HOOK1, WNT10B, CXCR6, RGL4, PRAP1, RPH3A, SLC47A2, TAF7L, SHOX2, GNRH2, ZNF441, FAM9B, GPRASP3, TMIGD1,
SPATA45, MMP28, MEIG1, UBE2U, MRC1, GABRB2, ATE1, SLC6A20, LCT, NLRP9, NPAS4, SLC11A1, PTTG2, HORMAD2, VN1R2, C12orf42, PADI6, IL1A, POU4F2, PTPRN, TMEM225B, KGD4, FLACC1, SCNN1D, IRF8,
ARL14EPL, TRAPPC14, BAHCC1, RAET1E, PCSK1, BEAN1, P2RX6, FAIM2, PRH2, TEKT2, AGT, VSNL1, THUMPD3, CYP26A1, ASTL, PIM1, VSIR, PNOC, ADGRF4, PVALEF, GBA1, AHI1, SPHK1, CFAP276, SMTNL1,
PRSS41, PMEPA1, ZIC4, LAMC1, FAM209A, LINGO3, SHQ1, ADAT3, FADS6, NME8, S100A6, ATP6AP2, ASGR2, GABRB1, CRTAM, CC2D2B, CRYBB2, NUDT14, GPR83, HCLS1, ACTA1, TMPRSS13, MKRN2OS, GJC2, ODAPH,
MYOM3, OR56A4, MYORG, TENT5D, SYCP3, PRR22, ZDHHC11B, KCND1, ABCC2, PTGS1, PLA2G2C, RAB36, TTLL11, GNGT2, HMGCS2, KRT222, FOXS1, BBS5, DUSP28, CLUL1, NFE2, SPMIP8, RBM46, RAC2, ZACN,
CCER2, DNAI2, SGPP2, FCN3, RGS4, YPEL4, LRRC46, NT5C3B, RAET1G, ELAVL2, CHD5, SAA4, ASB5, RECQL5, CYP2C8, LGR6, RNF222, NR0B1, ABCG5, SMR3B, NPIPA9, BARX1, TPPP2, TRPV2, TTI2,
DMTN, ATP13A4, KLB, GBP6, FAM156B, SPACDR, VCX, DNMT3L, KPNA7, ARSI, ABHD15, PLGLB1, SELENOW, C9orf50, AKR7L, C19orf73, LOC122539214, HUS1B, WFDC6, MYPN, OR56A1, NR4A3, UTP6, VSTM2A, SLC35H1,
DNAJC2, GPR34, ALPG, TRMT5, ARHGAP30, NUP98, NCF1, POU6F1, TMOD2, TEX29, ENPP6, CHIT1, SMTN, PCDHB9, CPLX4, CYP3A4, CD52, PRKAA1, C20orf202, ZPBP, ANKRD55, TOX, CRTAP, STAP1, ACE2,
THPO, LOC124902694, GSDMA, NHLH2, PIGX, SERPINA5, MINAR2, ACSBG2, GJB6, PIERCE2, CPLX3, PNLIPRP2, TRIM72, PPP2R5E, TAL2, ETNK1, SIGLEC7, ZNF541, TMIGD2, PODN, POLR2J2, SPNS2, SERPINB8, UPP2, ECEL1,
EGFL6, ELL3, TRPM2, TMEM139, SAMD14, OR10A3, HAPLN2, MYSM1, PLIN4, KCNAB3, TSPAN1, CSDC2, CRYBA4
